Organism: Mus musculus
Source: Enrichr library Drug Perturbations from GEO
Set type: genes differentially expressed after treatment with a drug or compound
Resource: http://www.ncbi.nlm.nih.gov/geo/

Up-regulated or higher (294):
C330006P03Rik, Insl5, Pus7, Bcl11b, Fezf2, Mtrex, Aldh1a2, Dab2, Ptgis, C1ql3, Spock2, Klf2, Mtcl3, Slc6a20a, 2900001G08Rik, Slc26a4, S100a11, Omd, Lrfn2, Ccl5, Neurod6, Ctxn3, Rbm3, 4930447C04Rik, Tac2,
Speer4cos, Ranbp3l, Nid1, Hcrt, Mblac1, Fbln1, Per2, Tagln, Gabra5, C85445, Nr4a1, D230019N24Rik, Nab2, Hspa1b, Rgs16, Gm8126, Cyp26b1, Ifitm2, Tpm2, Zfp800, Rtn4rl2, Ly6a, Prg4, Gpr22, Zfp955a,
Ppp1r3d, Zfp871, Lum, 9430064K01Rik, Rasl10a, Ftx, Cnmd, Rnpc3, Xlr, Sowaha, BC023969, Rhoj, Dgkg, Cytl1, Slc13a3, Islr, H4c9, Nrp1, Socs2, Neto1, Aurka, Srrm3, Neurod1, AI256396, Scd2,
Fbn2, Dlx6os2, D10Ertd709e, Xlr4b, Krt42, Gm5089, Wasf3, Tead1, Cdh1, Pf4, A330023F24Rik, Pln, Fndc3b, Gda, Gpx8, Cnot10, Lrrtm1, Tmem198, Ppp1r3b, Gypc, Zcwpw2, Foxc2, Osr1, Kcnj13, 2310066F23Rik,
Dcaf17, Crip1, Slc35d3, Nts, Neurl1b, Asgr1, Fgfbp3, Nufip2, Vgll3, D4Ertd76e, Prkacb, D5Ertd255e, Acta2, Mmgt2, A430102J17Rik, Cabp7, Gm1976, Ackr5, Mospd3, AI836737, Cox7b2, Zfpm2, Col3a1, Tbx18, Prss23,
A330076H08Rik, Tmie, Igfbp2, Serping1, Prdm6, Hey2, Tmem64, D9Wsu90e, Tcl1b1, 2810001G20Rik, Ddr2, 5830443J22Rik, Irf7, Sult1a1, Mxra8, Kcne4, Pcdh19, H2-Aa, D230040J21Rik, Bmp6, 0710001D07Rik, Unc5a, Fpr2, Npy, Adamts1,
Auts2, Ttr, 6230424C14Rik, Entpd3, Fmod, Slc6a12, Slc6a13, D730035F11Rik, Dlx2, Vstm4, Dynlt1b, GM19576, Shox2, AW209116, Zic2, Aebp1, Slc22a6, Slc13a4, Igf2, Pds5a, C030009J22Rik, Nupr1, Pmch, Adamtsl3, 1700120C14Rik,
Flna, Ptk2b, Insyn1, Egr1, Ptgds, Ccn2, Dock11, Sox2ot, Qrfpr, Slitrk1, 9330121K16Rik, Gm19439, Itih5, Slc38a6, Aspg, Col19a1, Hba-a1, Rbm20, Gm15527, Emilin1, Itga8, Nr2f2, Vcpkmt, Fgfbp1, Ddn,
Vstm2l, Thbd, Mrc1, Zfp939, 2610007B07Rik, D130084N16Rik, Cited2, 9230112D13Rik, Rin1, H2bc18, Tasor2, Rtn4rl1, Dcdc2a, Nrgn, Hoxc4, Dgki, Ccn3, Rmst, Stxbp1, Mylk, Ift56, Sp8, Sycp3, C230098O21Rik, Snhg26,
Fos, Vim, C2, Klf10, 5031426D15Rik, AL023008, Pcdh20, Hspb1, Ccnd2, Emp3, Ogn, Crabp2, Foxg1, Zbed4, Mgp, Mss51, Ddx17, Myom1, Anxa2, Kctd16, Ckap4, BB211804, Ahsa2, Hoxb5, Ppic,
Isl1, 4833414E09Rik, Snora44, Alas2, Crispld2, Mpzl2, AW555355, Itih2, 5830469G19Rik, Serpina1c, Rbp1, Moxd1, Pdgfrl, Gmip, D530037H12Rik, Hmcn1, Tent5a, Atoh7, Cnn1, Bgn, Dlx1, Zfp983, Lbp, C030013C21Rik, Gm10419,
Crym, Pcolce, Rnf182, D330005C11Rik, Lhx2, Itgbl1, Gbx2, Tcf7l2, Whamm, Foxc1, Wtip, Pik3r3, Lca5, Itpka, Rbfox1, Myh11, Myl9, Stac3, Malat1

Down-regulated or lower (306):
2010320M18Rik, 2900002J02Rik, 4831407H17Rik, 4930423K06Rik, 4930431P03Rik, 4930518I15Rik, 4930570G19Rik, 4933431E20Rik, 5033417F24Rik, 5730409E04Rik, 6330531I01Rik, 8030447M02Rik, 9430047L24Rik, A530053G22Rik, Aars1, Aass, Loricrin, Abca2, Abcc10, Abcc9, Abtb1, Actr5, Adamtsl4, Adcy7, Aen, Agtr2,
AI661453, Aldh1a1, Aldh1a7, Alkbh2, Alox8, Amer2, Ankrd42, Ankrd55, Anxa1, Anxa5, Ap5s1, Apbb3, Apol8, Arap1, Asl, Asphd1, Atg101, AW112010, B230209E15Rik, Bag2, Baiap3, BC017158, BC037034, BC048546, BC051142,
Bend7, Best1, C130021I20Rik, C1qc, C1ql2, C230034O21Rik, Ccdc160, Ccdc91, Cckar, Ccne2, Cd2bp2, Cd68, Cdr2, Celsr3, Cenpb, Cetn4, Cgn, Chga, Chid1, Chpf2, Chrna2, Chrna5, Chrna6, Chst8, Ciz1,
Ckmt1, Clstn1, Clvs2, Cnpy3, Col11a2, Creg2, Crocc, Cry2, Csf3r, Cyp4f13, Cyp4f16, D2hgdh, D430040D24Rik, Dcaf15, Ddx31, Decr2, Degs2, Dhrs1, Dhx35, Dipk1b, Dll3, Dmrta2, Dohh, Drd2, Dydc2,
Dysf, Ebf1, Ebf2, Eif2s1, Eml1, En1, Epb41l4a, Epha10, Ephb6, Etnppl, Evpl, Fam177a, Fam181a, Fndc10, Foxa2, Foxred1, Frmpd1, Fxyd7, G530011O06Rik, Gabarapl1, Galk1, Galnt10, Ganc, Gch1, Gchfr,
Ghdc, Gkn3, Glb1, Gli1, Glipr1, Glra2, Gm10421, Gm10609, Gm14169, Gm4793, Gm9735, Gnpat, Gprin2, Grap, Gse1, Gucy2c, Hcn2, Hcrtr1, Hdc, Hirip3, Hk3, Hsbp1l1, Hspb6, Htr1a, Icam1,
Ino80b, Inpp4a, Kcna5, Kcng4, Kcnh8, Kidins220, Kifc3, Klk6, Krt18, L3hypdh, Lcmt2, Lemd2, Lgals3bp, Lgals9, Lhfpl5, Lhx5, LOC102635290, Lrp3, Lrrc75a, Lyz1, Mab21l1, Magel2, Map4k1, Ebf3, Mbnl3,
Mcm2, Mela, Mindy4, Mlc1, Mpp2, Mpst, Mrgpre, Mag, Mvk, Myh7, Myh7b, Myl1, Nat1, Ncf4, Nipal4, Nlgn3, Nomo1, Cnp, Npvf, Nrde2, Nrg1, Nrip2, Ofd1, Oprk1, Otor,
P3h4, Pax7, Pcdhb21, Pcdhb22, Peds1, Penk, Phkg1, Pip5kl1, Pisd, Plekhd1, Plk3, Plppr3, Pomt1, Postn, Pou3f1, Ppil2, Ppp1r1b, Prph, Pstpip1, Ptgr2, Ptprn, Pwwp3a, Pygm, Rabep2, Ralb,
Reno1, Ret, Rfc3, Rgma, Rgs11, Rims3, Ripply2, Rps6kb2, Rrp36, Rsph4a, Samd10, Scmh1, Scn9a, Sdr42e1, Sdsl, Sec14l2, Sgk2, Sgsm2, Sigirr, Silc1, Sipa1, Slc12a9, Slc15a2, Slc2a5, Slc39a4,
Slc4a3, Slc6a4, Slc6a7, Slc6a9, Slx9, Smarcc2, Smim10l2a, Smox, Sncg, Snora5c, Snx22, Sorcs3, Spsb4, Sqstm1, Srpx2, Sst, Stk32c, Sumo3, Supt5, Tacr3, Tbc1d10c, Tchp, Tctn1, Terf2ip, Th,
Thoc5, Tia1, Tk2, Tmem179, Tmem254, Tnfaip8l2, Tpcn2, Tpgs1, Tph2, Tppp3, Traf5, Trf, Trpc3, Trpc6, Trpt1, Tspan17, Ttc27, Ttc6, Ttpa, Txnrd3, Uap1l1, Ube3d, Ufsp1, Ushbp1, Vars1,
Vip, Wdr89, Wscd2, Zfp14, Zfp418

Set: Methylphenidate DB00422 mouse GSE33619 sample 2499
Study: GSE33619
